ZXDC
Homo sapiens, CM4AI KOLF21J CRISPRi Gene Perturbation Atlas, Harmonizome

Up-regulated genes (223):
ZNF124, NINJ1, LAMB3, AHSA1, SLC6A5, C3AR1, CDCP2, STRA8, HBA1, OVOL1, LGSN, APOBEC1, UBXN2B, SMIM22, FAT1, HK3, HAO2, PAX7, DOK2, CEP83, OASL, TMEM244, PNMA6F, SSRP1, TIMM44,
TYW1, NT5C1B, LYNX1, PCDHGC5, SLC6A2, PNPLA1, TEX29, OR2A25, PTPN7, PRR4, TBK1, ACR, TMOD4, UQCC3, FOXN3, TRIAP1, CELF6, GNG5B, EPCIP, GCSAML, ATOH7, TMPRSS11F, PCDHA10, TBC1D3L, KHDC3L,
CARD19, GARIN1A, OTUD7A, ARG1, NKX6-2, GJB5, TMEM212, OR2AG1, SDR16C5, BANP, TARM1, BOLA2, ZNF534, SGCA, PLN, NLRX1, PDCD1, PARVG, SLC22A5, SLC14A2, PLIN4, CDSN, CLHC1, CARD18, SH2D4B,
SSTR5, NLRP10, ARHGEF11, CXorf65, KCNJ9, NUGGC, LY6K, FAM177B, ANKRD61, AGAP2, SLC38A11, PCDHB14, PRB4, RELL1, KCNK15, CFAP97D1, UQCRC2, DUSP29, ZNF567, UBD, NHLRC1, NOTCH2NLB, GATA5, SCNN1D, RNASEH1,
HNF1B, NDST4, ISL1, PCDHGC3, DUXA, SERINC4, GDF6, POLE, FAM167B, HMGCLL1, MYOM2, FGF21, SVOP, GYPB, ERLEC1, KRT19, GBP4, H2AC1, TMDD1, GML, MTMR3, TMEM150B, H2BK1, P2RY2, TRIM50,
SOSTDC1, RNF183, CRYBA1, HBG2, MFAP5, MYH13, TKTL1, ACTL10, TTC24, CRYBB3, FSCN2, CLCN7, RFPL3, TMX3, TRIM7, H4C15, MEIG1, IL17REL, LRRC56, TMEM238L, VPREB3, FCN3, COLEC10, BOLL, TMEM271,
ZC3H6, CBLIF, P2RX6, RCVRN, CDIN1, THBD, H4C8, SQOR, ADAM18, CPA4, PTCD2, CIB4, NLRP14, GATA2, SMCO1, ANGPTL8, BFSP2, H4C14, COLQ, HNRNPU, AOPEP, KIF13A, PLAAT4, CNGB3, ACVRL1,
CDKN2B, KL, FBXO47, GCM1, GPX5, UROC1, PTH2, PCDHA7, PRELID2, IFITM10, MPP4, FABP12, HARBI1, H2BC1, CDH17, TXNDC2, PYY, SMIM36, BTN3A3, DYRK1A, WNT2, CYP2C19, RTL5, C22orf31, UGT2B7,
ADAM2, ZBTB42, TRPM5, PCDHB9, DLX4, BTN3A2, LRRC10B, SNAI2, CEACAM20, P4HTM, TPBGL, ANKRD2, HBZ, ZSCAN26, OLAH, NSMAF, CFP, ZSWIM2, MNS1, SERPINB5, NAT16, TMEM86A, CDRT15
